Gene set: PATZ1 Embryonic fibroblasts Knockout GSE65864
Species: Mus musculus
Database: Enrichr library RNA-Seq Disease Gene and Drug Signatures from GEO
Study: GSE65864
Set type: genes differentially expressed between conditions of a GEO RNA-seq study
Resource: http://www.ncbi.nlm.nih.gov/geo/

Up-regulated or higher (496):
Abr, Acta1, Acta2, Actg2, Actr2, Actr3, Adam12, Adam15, Adam19, Adamts12, Adamts5, Adamtsl3, ADSS, Ahnak, Akap12, Aldh1l2, Ano1, Antxr2, Anxa2, Anxa5, Anxa8, Apbb1ip, Arf4, Arhgef28, Arl5a,
Arpc2, Aspn, Atl3, Atp13a3, Atp1b1, Azin1, B2m, Bag2, Bdnf, Bgn, Bltp3b, Bmpr1b, Brinp1, Bzw1, C1qtnf3, Cald1, Calm1, Calm2, Calu, Camk2d, Camsap2, Canx, Capza1, Capza2, Cav1,
Cavin2, Ccdc80, Ccn2, Ccn4, Ccng1, Cct4, Cct8, Cd44, Cd59a, Cdc42, Cdc42bpa, Cdh11, Cdkn1a, Cemip2, Cfl2, Cflar, Chd9, Chuk, Clic4, Cnn1, Col11a1, Col12a1, Col1a2, Col3a1, Col4a1,
Col4a2, Col4a5, Col5a2, Col6a3, Col8a1, Cop1, Copb1, Cops2, Cpe, Crim1, Crip2, Crk, Csde1, Csf1, Cspg4, Csrp1, Cthrc1, Ctnna1, Ctsk, Ctsl, Cxcl14, Nopchap1, Dap, Ddr2, Ddx3x,
Ddx5, Degs1, Des, Dkk2, Dnaja1, Dnajb6, Dnajc10, Dst, Dstn, Dusp1, Dusp4, Dync1i2, Dynlt3, Ecm1, Edil3, Eef1b2, Efemp1, Efnb2, Egfr, Ehd2, Eif1ax, Eif1a, Eif2s1, Eif2s2, Eif2s3x, Eif3e,
Eif3j2, Eif4a2, Eif4g2, Eif5, Eln, Emilin2, Emp1, Enah, Eno1, Eno3, Eprs1, Ercc1, Erdr1x, Ero1a, Esd, Esyt2, Etf1, F2r, F3, Fads3, Fam114a1, Fblim1, Fbln5, Fbn1, Fermt2,
Fez2, Fgf2, Fhl1, Filip1l, Fkbp10, Flrt2, Flt1, Fmod, Fn1, Fndc3b, Fscn1, Fst, Fstl1, Fstl3, Fxyd5, Fyn, Fzd7, G3bp2, Galnt18, Gars1, Gask1b, Ghitm, Ghr, Glce, Glrx,
Glrx3, Gls, Glud1, Gm10123, Gm14150, Gm15459, Gm15500, GM20388, Mtrnr2l7, Gm21092, Ahcyl, Rps7-ps3, Gm8113, Gm8116, Tdg-ps2, Gnai3, Gng12, Golim4, Gpc4, Gpx1, Gpx8, Grb10, Grem2, Has2, Hbp1,
Hdac1, Hdlbp, Hif1a, Hmgn2, Hook3, Hs6st2, Hsp90aa1, Hsp90b1, Hspa9, Hspd1, Htr1b, Iars1, Igfbp2, Igfbp7, Inhba, Ipo5, Ipo7, Iqgap2, Itga5, Itga6, Itgav, Itgb1, Itm2b, Itpripl2, Jag1,
Jak2, Jup, Kif1b, Kif5b, Klf13, Klf4, Klf6, Klhdc8a, Ktn1, Lama4, Lamc1, Lamp2, Lmo7, Lmod1, Lnpep, Lox, Loxl2, Loxl3, Loxl4, Lpp, Lrrfip1, Lrrk2, Ltbp1, Lurap1l, Map1a,
Map3k20, Map4k4, Map4k5, Map6, Mapre1, Mat2a, Mbnl1, Mcam, Mdm2, Mical2, Mmd, Mob1a, Morf4l1, Mpp1, Msn, Msrb3, mt-Atp6, mt-Atp8, mt-Co1, mt-Co2, mt-Co3, mt-Nd1, mt-Nd2, mt-Nd4, mt-Nd4l,
mt-Nd5, mt-Nd6, Mtdh, Mtpn, Mxra8, Myadm, Myh11, Myl12b, Myl9, Myo1e, Myo5a, Nap1l1, Nars1, Nbeal1, Ncam1, Nckap1, Ndrg4, Ndufs5, Nectin2, Nek7, Nell2, Nexn, Niban1, Nid1, Noc2l,
Noct, Npm1, Nptn, Nrn1, Nsun2, Nucb2, Nudcd3, Ostc, Oxct1, Oxr1, P4ha1, Pafah1b1, Palld, Pam, Parva, Pcdh7, Pde4dip, Pdgfrl, Pdha1, Pdia3, Pdlim1, Pdlim5, Pdpn, Pea15a, Pgk1,
Phldb2, Picalm, Pik3c2a, Pitpna, Pitrm1, Plau, Plod2, Plpp1, Pls3, Poldip3, Postn, Ppbp, Ppfibp1, Ppia, Ppp1cb, Prdx1, Prdx6, Prkar2b, Prnp, Prrx1, Prss23, Prune2, Psat1, Psmc6, Ptgs1,
Ptgs2, Ptp4a1, Ptp4a2, Purb, Rab1a, Rab3gap1, Rac1, Rai14, Rap1b, Rars1, Rasa4, Rb1cc1, Rdx, Rexo2, Rfk, Rflnb, Rhoa, Rnase4, Rnd3, Rnf150, Ro60, Rock1, Rock2, RP23-179K7, Rpl11,
Rpl22l1, Rpl23, Rpl30, Rpl34-ps1, Rpl39, Rpl7, Rplp0, Rps12-ps3, Rps15a, Rps24, Rps3a1, Rps4x, Rps6-ps4, Rsu1, Rxylt1, S100a10, S100a11, S100a4, S1pr1, Sash1, Sat1, Sdc3, Sec23a, Sec62, Sel1l,
Selenot, Sema3a, Serinc1, Serinc3, Serp1, Serpinb2, Serpinb6a, Serpinb9b, Serpinf1, Serpinh1, Setd2, Sfn, Sgms1, Sh3bgrl, Sh3glb1, Sh3kbp1, Shisa5, Skic3, Slc25a24, Slc38a2, Slc38a6, Slc4a7, Slc7a11, Slc7a5, Smim15,
Smoc2, Smurf2, Snx2, Soat1, Sorbs2, Specc1, Spire1, Spop, Sptbn1, Ssb, Stmn2, Sulf1, Tagln, Tars1, Tceal8, Tceal9, Tcp1, Tes, Tgfb1i1, Tgfb3, Tgm2, Tgoln1, Thbd, Thbs1, Tll1,
Tm4sf1, Tmbim1, Tmed2, Tmeff2, Tmem106b, Tmem123, Tmem47, Tmem59, Tmsb4x, Tmtc3, Tnfrsf1b, Tnpo1, Tns1, Tns3, Top2b, Tor1aip2, Tpd52, Tpm2, Tpm4, Tpr, Tpt1-ps3, Trak2, Tsc22d1, Ttc39b, Tulp4,
Twf1, Txnip, Ube2d3, Uck2, Unc5c, Uso1, Utrn, Vamp3, Vcan, Vcl, Vdac2, Vgll3, Vim, Wdfy1, Wnk1, Wwp1, Xrn2, Yme1l1, Ywhae, Zzef1

Down-regulated or lower (497):
Abl1, AC152063, Acin1, Acly, Actb, Actg1, Actn1, Actn4, Adgra2, Adgrl2, Adrm1, Aebp1, Aff1, Agrn, Ahcy, Ahnak2, Ahr, Ak1, Akr1a1, Akt1, Akt1s1, Aldoa, Amotl2, Angptl2, Angptl7,
Ank, Anp32b, Anxa1, Ap2m1, Aqp1, Arf1, Arhgdia, Arhgdib, Arhgef17, Arhgef40, Arid1a, Arid5b, Arl4c, Arpc1b, Asah1, Ass1, Atn1, Atp11a, Atp5f1b, Atp5f1d, Atp6v0c, Atxn2l, Axl, B4galt5, Bag6,
Bcl9l, Bsg, Btg2, CAAA01147332, Cad, Calr, Cap1, Capns1, Carm1, Cast, Cavin1, Cbx6, Ccbe1, Ccm2, Ccn1, Ccn5, Ccnd1, Ccnd3, Cd248, Cd276, Cdk4, Cfl1, Chd3, Chd4, Chmp4b,
Chpf, Cic, Ckap4, Clstn1, Cltc, Cnn2, Cnot12, Col16a1, Col18a1, Col1a1, Col5a1, Col5a3, Col6a1, Col6a2, Col7a1, Colgalt1, Copa, Crabp1, Crlf1, Csnk1g2, Ctdsp2, Ctnnb1, Ctsb, Ctsd, Cttn,
Cul7, Cxcl12, Cyb5r3, Cyp1b1, Cyp51, Dag1, Dbn1, Ddx39b, Dhcr24, Dkk3, Dnmt1, Dync1h1, Eef1g, Eef2, Efemp2, Egr1, Ehmt2, Eif3b, Eif4g1, Eif4h, Eif5a, Eif6, Emc10, Emilin1, Eno1b,
Epb41l3, Epha2, Erf, Ewsr1, Ezr, F2rl1, Fads1, Farp1, Fasn, Fat4, Fbln2, Fbn2, Fdft1, Fdps, Fgfr1, Fkbp1a, Fkbp8, Flna, Flnb, Flnc, Fosl2, Ftl1, Fuca1, Furin, Fus,
Gaa, Galnt2, Gapdh, Gas1, Gas2l1, Gcn1, Gja1, Gjb2, Glis3, Gm10275, Gm10359, Uba52rt, Gm12191, Gm12671, GM15662, GM20390, Gm29216, Capza1-ps1, Gm8730, Gm9625, Gm9843, Gnai2, Gnas, Gnb1, Gnb2,
Gpc1, Grem1, Grn, Gsn, Gtf3c1, Hcfc1, Hexa, Hjurp, H13, Hmga1, Hmga1b, Hmga2, Hmgcr, Hmgcs1, Hmgn1, Hnrnpa0, Hnrnpab, Hnrnpl, Hnrnpm, Hnrnpu, Hnrnpul1, Hsp90ab1, Hspg2, Huwe1, Hyou1,
Igf2, Igf2r, Igfbp4, Igfbp5, Il1rl1, Il4ra, Inf2, Inhbb, Irf2bpl, Itgb5, Itm2c, Itpr3, Jun, Junb, Jund, Kctd10, Khsrp, Kif1a, Kirrel1, Klc1, Kpnb1, Lama5, Lamb2, Lamp1, Larp1,
Lars2, Ldha, Ldlr, Lgals1, Lipg, Litaf, Lman2, Lmna, Loxl1, Lrp1, Lrrc15, Lrrc32, Lrrc59, Lsp1, Ltbp2, Ltbp3, Ly6e, Lyz2, Macf1, Maged1, Maged2, Map1b, Map2, Map2k2, Map7d1,
Marcksl1, Mbnl2, Megf8, Mfge8, Midn, Mif, Mki67, Mlec, Mlf2, Mmp14, Mmp2, Mprip, Msln, mt-Cytb, Mtap, Mtch1, Mybbp1a, Myh10, Myh9, Myl12a, Myo10, Myof, Nab2, Nacc1, Ncln,
Ncor2, Ndnf, Nedd4, Neo1, Nes, Nfatc4, Nfic, Niban2, Nisch, Notch1, Ntn4, Nuak1, Nucb1, Nudc, Nynrin, Oaf, Oaz1, Ogdh, P4hb, Pakap, Pcbp1, Pcbp4, Pcdhgc3, Pcnx3, Pcolce,
Pdia6, Pdlim7, Pdzrn3, Pebp1, Peg3, Phgdh, Phlda3, Piezo1, Gpi1, Pkm, Plagl1, Plat, Plaur, Plec, Plod3, Plxna1, Plxnb2, Pmepa1, Ppib, Ppp1ca, Ppp1r14b, Ppp2r1a, Prelid1, Prkar2a, Prmt1,
Prpf8, Prrc2a, Prrc2b, Psap, Psmd2, Psmd8, Ptbp1, Ptgfrn, Ptk7, Ptma, Ptov1, Ptpn23, Ptprs, Pvr, Pxdn, Qsox1, Rack1, Rangap1, Rarg, Rbm3, Rcc2, Rcn3, Rhob, Rnf10, Rpl10,
Rpl10a, Rpl13, Rpl13a, Rpl18, Rpl18a, Rpl19, Rpl29, Rpl3, Rpl31, Rpl34, Rpl36, Rpl4, Rpl41, Rpl7a, Rpl8, Rplp1, Rplp2, Rpn1, Rpn2, Rps10, Rps12, Rps14, Rps15, Rps16, Rps18,
Rps19, Rps2, Rps2-ps10, Rps21, Rps26, Rps28, Rps5, Rps6, Rps7, Rps9, Rpsa, Rrbp1, S100a6, S1pr3, Sbno2, Scaf1, Scarf2, Scd1, Scd2, Sdc1, Sdc4, Sdha, Sec61a1, Sema3f, Sema5a,
Serf2, Serpine1, Serpine2, Sf1, Sf3b2, Sfpq, Sgk1, Sh3pxd2a, Sh3pxd2b, Ski, Slc1a5, Slc20a1, Slc38a1, Slc39a1, Slc39a7, Slc6a6, Slco4a1, Slit3, Slk, Smad3, Smarca4, Son, Sorcs2, Sparc, Spp1,
Sqle, Sqstm1, Srcap, Srebf2, Srrm2, Srsf2, Ssh1, St3gal2, Stard4, Stat3, Sulf2, Surf4, Sympk, Synpo, Tagln2, Tcf25, Tcf3, Tecr, Tgfbr2, Thbs2, Thy1, Timp1, Timp2, Tle5, Tln1,
Tmbim6, Tmem176b, Tmsb10, Tnc, Tnfaip2, Tnfrsf12a, Tnk2, Tnrc18, Tor3a, Tpm1, Tpt1, Trim28, Trio, Trrap, Tspan4, Ttyh3, Tuba1a, Tuba1b, Tuba1c, Tubb5, Tubb2b, Tubb6, Twist2, Txndc5, U2af2,
Uba1, Ubb, Ubc, Ube2m, Ube2s, Ubr4, Uggt2, Uhrf1, Unc5b, Upf1, Usp22, Vars1, Vasn, Vat1, Vcp, Wdr1, Wdr6, Ybx1, Ywhag, Ywhaz, Zmiz1, Zswim8
